Organism: Homo sapiens
Source: ChEA3 benchmark signatures
Content: genes that go down after a single transcription factor is knocked out, knocked down or overexpressed (GEO study)

Genes (101):
APELA, SLC16A1, DNMT3B, CRIPTO, AARS1, GPC4, EEF2, ACTN3, MT-ND5, DAG1, IGF2BP3, GPC3, FLNA, LOC102724560, CRABP2, SALL2, MED14, PIM2, PTPRS, ALDOA, NES, GSTP1, RPL3, BCAT2, UBC,
ACTB, IDO1, AUTS2, APOE, MTRNR2L1, MT-ND4, HMGA1, MTRNR2L8, CLU, SLC7A3, CKB, CYP2S1, MFGE8, FGFR1, TENT5B, OLFM2, RPL7A, AASS, SENP2, TMEM64, BCL9L, DDIT4, EEF1A1, MT-ND6, CBX5,
MT-CO2, RAB3B, KIF1A, SNRPN, SRRM2, PTPRF, COL1A1, SERPINB9, CD24, MMP24, PTMA, OBSL1, SFRP1, FZR1, HSP90AB1, TRIM71, ECEL1P1, PTAR1, ZFAND5, ATN1, PKM, TPI1, LRRK1, SMIM10L2A, USP9X,
FOXH1, MT-ND2, LAMA5, SYT6, ESYT2, TPM1, ENO2, ZSCAN10, CLDN6, LARP1, GAPDH, TRIM28, PHC1, MT-ATP6, CACNA2D2, KPNA2, MT-ND1, LIN28A, SLC6A8, LPCAT1, ACTG1, RPL8, MT-CO3, PKD1P6, MTRNR2L12,
MTATP6P1

Experiment: ETV2 OE HESC HUMAN GSE57395 RNASEQ DOWN
